KCNK12
Homo sapiens, CM4AI KOLF21J CRISPRi Gene Perturbation Atlas, Harmonizome

Up-regulated genes (248):
S100A5 CRYBA1 GCSAML LRRC32 ENTHD1 CCR4 STARD9 C3orf70 GLT8D1 NTMT2 TWIST1 INPPL1 SYNGR4 DLK1 C20orf204 UPB1 OTP RBM47 CDHR4 C17orf78 WDR19 ZNF804B CYP2C19 PTGDR ZMYM1
CYTH4 HES5 THBS3 VWF CBY3 COX7A1 CRYBB1 ACBD6 FBLN7 PLA2G5 TGFBR3 CLCA1 PHF20 DNAAF6 SPRY2 AUNIP SYNC HIGD2A OR7A17 SYNE3 SLC35G5 SYTL4 ZNF620 LHFPL3 EDN3
ALDOB COL15A1 CD226 ELAPOR1 MUC22 USF1 FNDC1 PROZ GLUL VN1R1 C11orf16 PTPN7 SCRG1 EPN3 C1QL2 DHRS2 TEKT2 RPL12 ZNF583 TGFB1I1 MSMP GLRA3 CPSF4L NRCAM TAS2R30
PAX7 NIM1K MYF5 TDRD9 TRIM22 PSMC1 AKR1B15 VSTM1 GCSAM ANKRD63 RPS24 RPS18 RPL17 CYP2W1 BCL2 ZKSCAN7 SMPD2 TMEM233 CCDC43 ALDH2 GRAP2 MYZAP SMIM5 USP51 BARX1
MYH7 CD1C BAIAP2L2 RPL11 SLC39A12 PRPH NECTIN4 MSC GATA3 MAPK8IP2 PSORS1C2 ILDR2 COL7A1 PPP1R3A GON4L ALX1 PCDHGA5 C7 CASS4 NT5DC4 TK2 PNPLA1 TBX15 PEX12 BIN3
LYPD5 ZNF830 LTBP2 CAMK2A PTGS1 NR4A3 KCNJ4 SCN7A ABCC3 MPL CARD16 NDST4 TTC4 H2AC8 CCL28 NWD1 PFN4 CPN2 AMN RAD9B KCNIP4 ESPNL ADGRD1 GRM6 CLNK
HSD17B13 PHOSPHO1 GDAP1 SLC9C2 ZNF816 DPPA3 TREML2 PNOC LRRIQ3 KCNE2 CCDC78 GASK1B FAM3D HPGDS CXCL16 GABRA1 PCDHA8 MLLT10 ASGR2 SPAM1 CD177 DNAJC5B KLRK1 SEPTIN9 TAS2R10
CFAP157 ZNF843 CRX ACTL8 IKBIP BMP8B SVOPL NAV1 PARP3 P2RY13 SYSRN C10orf67 MSANTD1 IQCN ANPEP DDX59 NFKBIZ EPHA3 CRYGN LMX1A UGDH UQCRH RBM28 FOXJ3 EPS8L1
PERM1 ZC3HAV1 HMGB4 ADAD2 DRD3 HBA1 ACTMAP TCEAL7 CCDC18 LMO1 GABRA6 RNF222 MAGED2 GOLGA6B WDR5 TRPM7 GSTO2 H2BC8 KPNA7 TMIGD2 RPS29 SYCP1 NMUR1 TIMM17A C10orf105
LRRC56 KCNIP1 RTL5 SPINK14 CMKLR2 STRC ARMCX6 PTPRB H2BC11 MYEOV FAM9B SLC36A3 FBXO16 BDKRB2 GALNT15 DHRS12 AKT3 OOSP1 TBCK LPO MAMLD1 SLC31A2 TASL
